MGS889 Murine age4wk quad in utero taurine v control GSE20577
Mus musculus, Enrichr library SysMyo Muscle Gene Sets

Study: GSE20577
Set type: genes differentially expressed in disease samples or models against controls
Resource: http://sys-myo.rhcloud.com/

Up-regulated or higher (148):
- 1500011B03Rik (RIKEN cDNA 1500011B03 gene)
- 1810044D09Rik (RIKEN cDNA 1810044D09 gene)
- 2310015K22Rik (RIKEN cDNA 2310015K22 gene)
- 2310065F04Rik (RIKEN cDNA 2310065F04 gene)
- 5033430I15Rik (RIKEN cDNA 5033430I15 gene)
- 9430002A10Rik (RIKEN cDNA 9430002A10 gene)
- A630072M18Rik (RIKEN cDNA A630072M18 gene)
- Abcc4 (ATP-binding cassette, sub-family C member 4)
- Abcd2 (ATP-binding cassette, sub-family D member 2)
- Abhd1 (abhydrolase domain containing 1)
- Abhd18 (abhydrolase domain containing 18)
- Actg2 (actin, gamma 2, smooth muscle, enteric)
- Apold1 (apolipoprotein L domain containing 1)
- Arap3 (ArfGAP with RhoGAP domain, ankyrin repeat and PH domain 3)
- Arfgap2 (ARF GTPase activating protein 2)
- Asb10 (ankyrin repeat and SOCS box-containing 10)
- Asb15 (ankyrin repeat and SOCS box-containing 15)
- AW112010 (expressed sequence AW112010)
- B3glct (beta-3-glucosyltransferase)
- B4galt4 (UDP-Gal:betaGlcNAc beta 1,4-galactosyltransferase, polypeptide 4)
- Bbs9 (Bardet-Biedl syndrome 9)
- BC048679 (cDNA sequence BC048679)
- Borcs8 (BLOC-1 related complex subunit 8)
- C1qtnf9 (C1q and tumor necrosis factor related protein 9)
- C330018D20Rik (RIKEN cDNA C330018D20 gene)
- Cav2 (caveolin 2)
- Cavin2 (caveolae associated 2)
- Cbfb (core binding factor beta)
- Ccdc50 (coiled-coil domain containing 50)
- Ccnd1 (cyclin D1)
- Cdk5rap1 (CDK5 regulatory subunit associated protein 1)
- Cdkn1c (cyclin dependent kinase inhibitor 1C)
- Cish (cytokine inducible SH2-containing protein)
- Cited2 (Cbp/p300-interacting transactivator, with Glu/Asp-rich carboxy-terminal domain, 2)
- Clpx (caseinolytic mitochondrial matrix peptidase chaperone subunit)
- Cnfn (cornifelin)
- Cntln (centlein, centrosomal protein)
- Cog8 (component of oligomeric golgi complex 8)
- Col4a1 (collagen, type IV, alpha 1)
- Col4a2 (collagen, type IV, alpha 2)
- Col4a5 (collagen, type IV, alpha 5)
- Cpeb3 (cytoplasmic polyadenylation element binding protein 3)
- Cpt2 (carnitine palmitoyltransferase 2)
- Crem (cAMP responsive element modulator)
- Cstf1 (cleavage stimulation factor, 3' pre-RNA, subunit 1)
- Cttnbp2nl (CTTNBP2 N-terminal like)
- D630033O11Rik (RIKEN cDNA D630033O11 gene)
- Dbp (D site albumin promoter binding protein)
- Dhx37 (DEAH-box helicase 37)
- Dpp9 (dipeptidylpeptidase 9)
- Egf (epidermal growth factor)
- Egflam (EGF-like, fibronectin type III and laminin G domains)
- Esam (endothelial cell-specific adhesion molecule)
- Esrrg (estrogen-related receptor gamma)
- Exoc2 (exocyst complex component 2)
- Eya1 (EYA transcriptional coactivator and phosphatase 1)
- Faim (Fas apoptotic inhibitory molecule)
- Fbxl17 (F-box and leucine-rich repeat protein 17)
- Fbxo30 (F-box protein 30)
- Filip1 (filamin A interacting protein 1)
- Frmpd1 (FERM and PDZ domain containing 1)
- Gadd45g (growth arrest and DNA-damage-inducible 45 gamma)
- Gh (growth hormone)
- Gm10010 (predicted gene 10010)
- Gm19345 (predicted gene, 19345)
- H1f8 (H1.8 linker histone)
- H3c4 (H3 clustered histone 4)
- Hacl1 (2-hydroxyacyl-CoA lyase 1)
- Hspa8 (heat shock protein family A (Hsp70) member 8)
- Icam2 (intercellular adhesion molecule 2)
- Ice1 (interactor of little elongation complex ELL subunit 1)
- Ift122 (intraflagellar transport 122)
- Il12rb1 (interleukin 12 receptor, beta 1)
- Itga1 (integrin alpha 1)
- Itln1 (intelectin 1 (galactofuranose binding))
- Kbtbd3 (kelch repeat and BTB (POZ) domain containing 3)
- Kcna5 (potassium voltage-gated channel, shaker-related subfamily, member 5)
- Kit (Kit proto-oncogene receptor tyrosine kinase)
- Klhl8 (kelch-like 8)
- L2hgdh (L-2-hydroxyglutarate dehydrogenase)
- Lgals8 (lectin, galactose binding, soluble 8)
- Megf10 (multiple EGF-like-domains 10)
- Mettl5 (methyltransferase 5, N6-adenosine)
- Micall2 (MICAL-like 2)
- Midn (midnolin)
- Mrps9 (mitochondrial ribosomal protein S9)
- Mterf2 (mitochondrial transcription termination factor 2)
- Mybph (myosin binding protein H)
- Mymk (myomaker, myoblast fusion factor)
- Myog (myogenin)
- Naa35 (N(alpha)-acetyltransferase 35, NatC auxiliary subunit)
- Ndufab1 (NADH:ubiquinone oxidoreductase subunit AB1)
- Nlrc3 (NLR family, CARD domain containing 3)
- Nphs1 (nephrosis 1, nephrin)
- Nr1d2 (nuclear receptor subfamily 1, group D, member 2)
- Nrp1 (neuropilin 1)
- Paqr9 (progestin and adipoQ receptor family member IX)
- Pfkfb1 (6-phosphofructo-2-kinase/fructose-2,6-biphosphatase 1)
- Pgm2l1 (phosphoglucomutase 2-like 1)
- Pkdrej (polycystin (PKD) family receptor for egg jelly)
- Plscr1 (phospholipid scramblase 1)
- Polr1has (RNA polymerase I subunit H, antisense)
- Ppp1r11 (protein phosphatase 1, regulatory inhibitor subunit 11)
- Ppp1r2-ps9 (protein phosphatase 1, regulatory (inhibitor) subunit 2, pseudogene 9)
- Prpf4 (pre-mRNA processing factor 4)
- Prss23 (serine protease 23)
- Ptcd2 (pentatricopeptide repeat domain 2)
- Pxdn (peroxidasin)
- Rasip1 (Ras interacting protein 1)
- Rasl2-9 (RAS-like, family 2, locus 9)
- Reg3a (regenerating islet-derived 3 alpha)
- Relb (Relb proto-oncogene, NFKB subunit)
- Rida (reactive intermediate imine deaminase A homolog)
- Rnf128 (ring finger protein 128)
- Robo4 (roundabout guidance receptor 4)
- RP23-259J8.8
- RP23-449F12.8
- Rpusd4 (RNA pseudouridylate synthase domain containing 4)
- Rtn4ip1 (reticulon 4 interacting protein 1)
- Scart2 (scavenger receptor family member expressed on T cells 2)
- Sema6b (sema domain, transmembrane domain (TM), and cytoplasmic domain, (semaphorin) 6B)
- Aig1 (androgen-induced 1)
- Shank3 (SH3 and multiple ankyrin repeat domains 3)
- Shroom4 (shroom family member 4)
- Slc16a10 (solute carrier family 16 (monocarboxylic acid transporters), member 10)
- Slc17a1 (solute carrier family 17 (sodium phosphate), member 1)
- Slc25a25 (solute carrier family 25 (mitochondrial carrier, phosphate carrier), member 25)
- Slc36a1os (solute carrier family 36 (proton/amino acid symporter), member 1, opposite strand)
- Smco1 (single-pass membrane protein with coiled-coil domains 1)
- Snapc1 (small nuclear RNA activating complex, polypeptide 1)
- Spmip3 (sperm microtubule inner protein 3)
- Tbc1d8 (TBC1 domain family, member 8)
- Tceal1 (transcription elongation factor A (SII)-like 1)
- Tfb1m (transcription factor B1, mitochondrial)
- Thy1 (thymus cell antigen 1, theta)
- Tnfaip8l1 (tumor necrosis factor, alpha-induced protein 8-like 1)
- Trmt1l (tRNA methyltransferase 1 like)
- Trnp1 (TMF1-regulated nuclear protein 1)
- Txnrd2 (thioredoxin reductase 2)
- Unc5a (unc-5 netrin receptor A)
- Ung (uracil DNA glycosylase)
- Wdsub1 (WD repeat, SAM and U-box domain containing 1)
- Xrcc5 (X-ray repair complementing 5)
- Yju2 (YJU2 splicing factor)
- Zdhhc13 (zinc finger, DHHC domain containing 13)
- Zfp946 (zinc finger protein 946)
- Zmat1 (zinc finger, matrin type 1)
- Zmym2 (zinc finger, MYM-type 2)
